Gene set: BRD-K92428232_GSK-461364_HEPG2_24_h_0.04_um
Species: Homo sapiens
Database: Harmonizome dataset LINCS L1000 CMAP Signatures of Differentially Expressed Genes for Small Molecules
Set type: small molecule perturbation
Association: gene-small molecule associations by differential expression of gene following small molecule perturbation
Measurement: gene expression by L1000 assay

Increased expression (36):
FOSL1, IGFBP7, CLDN18, RPS11, RELB, FEZ1, ALCAM, COLEC12, BZW2, HOPX, MT1E, 1060P11.3, TM4SF1, MT1F, CLEC2B, SERPINE1, NDRG4, DDX42, DNAJB6, SQSTM1, CCN1, BAX, PTGS1, RBM34, BAG3,
LAMC2, FASTKD5, CXCR4, DLC1, PFKP, GLIPR1, YTHDF1, GADD45B, DKK3, ANXA1, SNCA

Decreased expression (71):
ADD3, AKR1C1, AKR1C2, ALDH3A2, ALOX5, ARG1, CD200, CD24, CD9, CDK1, CFD, CKAP4, COBLL1, COL15A1, COL1A2, CXCL10, CXCL12, CXCL9, DEFB1, DNAJB9, DNTT, DPT, DSP, DUSP2, FDFT1,
FGB, FGG, GLUL, HBB, HMGB2, HPN, IGFBP5, IGHM, KCNJ2, KNG1, MAMLD1, MAN1A1, MAP2K6, MB, MSMO1, MXI1, MXRA5, NUSAP1, OSR2, PACSIN3, PAH, PCOLCE2, PCP4, PDGFRL, PLPP3,
PON3, PPP1R3C, PXMP2, RNASE4, S100P, SCD, SCGB1D2, SCGB2A1, SDC2, SERPINA6, SGMS1, SGPP1, SPTSSA, STAT1, TMED2, TOP2A, TTN, UBE2C, UCP2, UGDH, XBP1
